# Trimetrexate_NCI-H23

Organism: Homo sapiens
Source: Harmonizome dataset Tahoe Therapeutics Tahoe 100M Perturbation Atlas
Set type: drug perturbation
Association: gene-drug perturbation associations by differential expression of gene following drug perturbation
Measurement: gene expression by RNA-seq

Trimetrexate perturbation in NCI-H23 cell line (Tahoe Therapeutics)

Increased expression (100):
- AKAP12 (A-kinase anchoring protein 12)
- RPS3 (ribosomal protein S3)
- TXNRD1 (thioredoxin reductase 1)
- MDGA2 (MAM domain containing glycosylphosphatidylinositol anchor 2)
- RPS12 (ribosomal protein S12)
- RPS21 (ribosomal protein S21)
- TMSB10 (thymosin beta 10)
- HOMER1 (homer scaffold protein 1)
- RPS17 (ribosomal protein S17)
- KPNA4 (karyopherin subunit alpha 4)
- MT2A (metallothionein 2A)
- TPI1 (triosephosphate isomerase 1)
- RPS2 (ribosomal protein S2)
- RPS8 (ribosomal protein S8)
- RPS6 (ribosomal protein S6)
- KLF6 (KLF transcription factor 6)
- ZSWIM6 (zinc finger SWIM-type containing 6)
- RPL37A (ribosomal protein L37a)
- GPHN (gephyrin)
- HSP90AA1 (heat shock protein 90 alpha family class A member 1)
- GBE1 (1,4-alpha-glucan branching enzyme 1)
- VMP1 (vacuole membrane protein 1)
- RPS26 (ribosomal protein S26)
- EIF4G3 (eukaryotic translation initiation factor 4 gamma 3)
- RPL9 (ribosomal protein L9)
- RPL36 (ribosomal protein L36)
- BNIP3L (BCL2 interacting protein 3 like)
- ATP1B3 (ATPase Na+/K+ transporting subunit beta 3)
- EIF3A (eukaryotic translation initiation factor 3 subunit A)
- YBX3 (Y-box binding protein 3)
- KIAA1328 (KIAA1328)
- HERC4 (HECT and RLD domain containing E3 ubiquitin protein ligase 4)
- GPX4 (glutathione peroxidase 4)
- SYNE2 (spectrin repeat containing nuclear envelope protein 2)
- HIVEP2 (HIVEP zinc finger 2)
- RPL26 (ribosomal protein L26)
- CDCP1 (CUB domain containing protein 1)
- TMEM41B (transmembrane protein 41B)
- RPL18 (ribosomal protein L18)
- RACK1 (receptor for activated C kinase 1)
- MACROD2 (mono-ADP ribosylhydrolase 2)
- ERRFI1 (ERBB receptor feedback inhibitor 1)
- KCNQ5 (potassium voltage-gated channel subfamily Q member 5)
- NCAPG2 (non-SMC condensin II complex subunit G2)
- PDLIM5 (PDZ and LIM domain 5)
- UGGT2 (UDP-glucose glycoprotein glucosyltransferase 2)
- GARS1 (glycyl-tRNA synthetase 1)
- USP15 (ubiquitin specific peptidase 15)
- NFAT5 (nuclear factor of activated T cells 5)
- SLC4A7 (solute carrier family 4 member 7)
- RRM2 (ribonucleotide reductase regulatory subunit M2)
- RB1CC1 (RB1 inducible coiled-coil 1)
- WWOX (WW domain containing oxidoreductase)
- AEBP2 (AE binding protein 2)
- REL (REL proto-oncogene, NF-kB subunit)
- RABGAP1L (RAB GTPase activating protein 1 like)
- TTC19 (tetratricopeptide repeat domain 19)
- EIF5B (eukaryotic translation initiation factor 5B)
- MARCHF4 (membrane associated ring-CH-type finger 4)
- INTS6 (integrator complex subunit 6)
- CEP290 (centrosomal protein 290)
- SND1 (staphylococcal nuclease and tudor domain containing 1)
- MAPK8 (mitogen-activated protein kinase 8)
- DNAH14 (dynein axonemal heavy chain 14)
- RALGAPB (Ral GTPase activating protein non-catalytic subunit beta)
- MELK (maternal embryonic leucine zipper kinase)
- CBX3 (chromobox 3)
- NR4A3 (nuclear receptor subfamily 4 group A member 3)
- SEC31A (SEC31 homolog A, COPII component)
- SPRED2 (sprouty related EVH1 domain containing 2)
- TOP1 (DNA topoisomerase I)
- HSP90AB1 (heat shock protein 90 alpha family class B member 1)
- OGT (O-linked N-acetylglucosamine (GlcNAc) transferase)
- TRIM59 (tripartite motif containing 59)
- PNN (pinin, desmosome associated protein)
- BRD4 (bromodomain containing 4)
- RCOR1 (REST corepressor 1)
- NACA (nascent polypeptide associated complex subunit alpha)
- HELLS (helicase, lymphoid specific)
- PHC2 (polyhomeotic homolog 2)
- ANKRD11 (ankyrin repeat domain 11)
- ATP13A3 (ATPase 13A3)
- RPL17-C18orf32 (RPL17-C18orf32 readthrough)
- STMN1 (stathmin 1)
- MAGI2 (membrane associated guanylate kinase, WW and PDZ domain containing 2)
- WDR70 (WD repeat domain 70)
- RPS7 (ribosomal protein S7)
- U2SURP (U2 snRNP associated SURP domain containing)
- WNT2B (Wnt family member 2B)
- YWHAZ (tyrosine 3-monooxygenase/tryptophan 5-monooxygenase activation protein zeta)
- SPIDR (scaffold protein involved in DNA repair)
- CKAP5 (cytoskeleton associated protein 5)
- ANKRD36C (ankyrin repeat domain 36C)
- RPLP1 (ribosomal protein lateral stalk subunit P1)
- RPS27 (ribosomal protein S27)
- IER2 (immediate early response 2)
- RPL12 (ribosomal protein L12)
- BRD2 (bromodomain containing 2)
- UAP1 (UDP-N-acetylglucosamine pyrophosphorylase 1)
- SMURF2 (SMAD specific E3 ubiquitin protein ligase 2)

Decreased expression (100):
PABPC1, HSP90B1, ERO1A, GAPDH, PTMA, UBC, PDE10A, SCD, HLA-B, HSPA5, PDIA3, EIF2AK2, AHNAK, PARP14, TPM4, PNPT1, ADAR, TANC2, PGK1, RNF213, TPM3, ACTR2, ZMYND8, ENO1, GRAMD1B,
TLK1, KDM2A, RAD51B, IGF1R, PPP2R5E, THSD4, RICTOR, KHDRBS1, CAPZA1, KDM3A, VDAC1, NCAPD2, CTTN, ZNFX1, PHLDA1, VIM, TRIP12, PRKDC, CANX, OSMR, PPFIA1, TFPI2, MTHFD1L, IFIH1, ARID2,
RAB1A, IGF2, CAP1, PATJ, EML4, GNB1, CCT8, TFG, PTK2, EEF2, RBPJ, KTN1, STAT3, CCND1, USP34, NIPBL, ZC3HAV1, ARPC2, SLC2A3, IFI6, LDHA, DARS1, TAX1BP1, TAS2R14, RPS15,
RPL19, AFF3, ZNF148, DDX17, THADA, BIRC6, YBX1, ATXN1, TRPC4AP, EHBP1, SRP72, ZNF207, PHACTR4, HMGA1, RPS27A, NCOA7, MAP1LC3B, SHANK2, TRIM56, PHF21A, CALR, ADAM9, PKM, HSPA9, RPL7A
